CRCGN008_HEPG2_24H:O16
Homo sapiens, Harmonizome dataset Carcinogenome Chemical Perturbation Carcinogenicity Signatures

3'-methyl-4-dimethylaminoazobenzene 6.15 um perturbation at 24 h in HEPG2 (Carcinogenome)

Set type: small molecule perturbation
Association: gene-small molecule perturbation associations by differential expression of gene following small molecule perturbation
Measurement: gene expression by L1000 assay

Increased expression (163):
DDIT4, TATDN2, KHDC4, SKIC2, DDB2, INPP1, RELB, DNAJB2, ABHD4, PMAIP1, LCN2, TRIB3, MTHFD2, UBE2A, EGF, CGRRF1, ABL1, CIAO3, ANO1, KLHL21, CDPF1, FOSL1, MLLT11, RPS6KA1, CBR3,
CHMP6, XPNPEP1, PRAF2, BLCAP, TERT, CCP110, TBC1D31, KEAP1, GARRE1, YTHDF1, NISCH, ANKRD10, SESN1, TXNRD1, STX1A, PCK2, FBXL12, TCERG1, TUBB6, RRAGA, KDM3A, LOC122526780, GPER1, SATB1, MICALL1,
MCM3, POLR3E, AAR2, TIAM1, NPIPB5, ADO, EIF4EBP1, UCKL1, TSC22D3, VAT1, ZW10, SQSTM1, TERF2IP, NINJ1, FNBP4, LUC7L, AEN, IER3, IKBKE, RSPH10B2, TRPC4AP, DNM1L, FAM171A1, KLHL36, CYCS,
PLK3, CPSF4, NUP85, IARS1, PER1, ADRA2C, GADD45A, PROSER1, CDKN1B, EGR1, CASC3, RPGR, POLR3D, TKTL1, UFM1, SLC3A2, RGS2, TEX10, MAFG, CEBPG, ARFGAP1, CDC25B, SMG5, DUSP6, ZFPM1,
KATNB1, MAPKAPK2, GFI1, ZBTB35, ANKRD11, KLHDC4, EDC4, DPH2, UPF3B, PPRC1, ATG9A, CHN1, ELAC2, TAF1D, ZNF266, DCUN1D2, RIPOR1, CDK5RAP1, TOMM34, NDST2, CNPY3, ELMO2, ANKRA2, KDM5A, PAXIP1,
XPC, CD226, ZBTB5, TBP, RAP1GAP, PLSCR3, THSD1, SIRT3, PRPF39, ZNF451, MAP6D1, COL16A1, AGTPBP1, NOLC1, HADHB, CRY1, CEP76, MSLN, TYK2, POM121C, KCTD9, PRKCD, AP3M2, FHIP2B, RAB40B,
RBM10, MYBPC3, DUSP14, TXNRD3, INPP5E, SH2D1A, GOLGA7, MUS81, IL4R, E2F6, ENOPH1, MBD1, ILKAP

Decreased expression (191):
PECR, CDC20, PSRC1, USP6NL, PLEKHJ1, RSU1, HSD17B11, PGM1, DERA, DNAJA3, MSRA, HMGCR, PEG10, ZMIZ1, ALDH1A1, MNAT1, CCNB1, PKIG, PROS1, HMGCS1, ACLY, ANO10, ILK, ERC2, DENND2D,
CTNND1, HMG20B, MAPK13, ARID5B, NUCB2, EDN1, B4GAT1, DNAJC15, SCARB1, PDGFD, BNIP3, OSBPL10, ETS1, WDR7, S100A4, LSM5, EPB41L2, PGAM4, HNMT, IDH1, TRAP1, NDUFS4, FDFT1, SEC61G, CBR1,
TMEM53, CITED2, HYOU1, STX8, GNAL, HMGN3, PDCD1LG2, AMACR, ITFG1, CYB5A, DECR1, CPPED1, ENTPD3, LEPROT, PAK4, DPYD, HMGB3, ADAM10, NR1H4, TXNDC9, RPL18A, LOC107986346, SOAT2, SLC38A4, ABHD6,
KLHDC2, CD46, GPR176, RPL36A, KXD1, VPS28, MTHFD1, SLC1A4, PCDHB13, H2AC19, GLYAT, SCGB1D1, SLC17A5, NRIP1, HS2ST1, PAM16, RAB17, POLR2I, MSMO1, PTPRK, SLC25A13, CARHSP1, GET1, POP5, FLVCR2,
ALDOC, CASP1, H2BC12, MITF, MOCS2, CRELD2, APOE, ITGB3BP, RBM34, REEP5, CRIM1, ACAA1, DTYMK, EHHADH, PAPSS2, SLCO4C1, C1GALT1C1, AURKA, DLGAP5, SORT1, FAM117A, CD58, CERT1, FIG4, HSD17B6,
CD36, CHRM3, SLIRP, ECEL1, TCEAL4, CGREF1, SYNJ2BP, CDK1, ATP6V0B, SLC7A2, RHOBTB1, PCYOX1, GLRX, ATG5, TMEM47, PCCB, KHDRBS3, STAT1, TNS3, GNS, COX17, PLA2G7, VTN, PNPLA3, VANGL1,
MTFR1, DAG1, PRR7, CD63, RAB38, PLS1, PLG, CRYM, AMMECR1, CSDC2, SNAP29, NDUFB3, KIF14, PLSCR4, QTMAN, DTWD1, LMOD1, GTF2H5, PRCP, EID1, GALNT15, SOX13, ERC1, ORC4, SLC17A1,
LGMN, LPCAT1, ISOC1, TMEM50B, XPNPEP3, PDZRN4, AHSP, TRAPPC3, DEPDC1, ATF5, GPD2, TFEC, ALDH1B1, TCEAL9, BNIP3L, XRCC4
